# Futibatinib_A-172

Organism: Homo sapiens
Source: Harmonizome dataset Tahoe Therapeutics Tahoe 100M Perturbation Atlas
Set type: drug perturbation
Association: gene-drug perturbation associations by differential expression of gene following drug perturbation
Measurement: gene expression by RNA-seq

Futibatinib perturbation in A-172 cell line (Tahoe Therapeutics)

Increased expression (100):
- TMSB10 (thymosin beta 10)
- VIM (vimentin)
- HSPA5 (heat shock protein family A (Hsp70) member 5)
- LMNA (lamin A/C)
- CSTB (cystatin B)
- S100A6 (S100 calcium binding protein A6)
- NDRG1 (N-myc downstream regulated 1)
- HSP90B1 (heat shock protein 90 beta family member 1)
- PTMA (prothymosin alpha)
- BHLHE40 (basic helix-loop-helix family member e40)
- FTH1 (ferritin heavy chain 1)
- SQSTM1 (sequestosome 1)
- CALR (calreticulin)
- NUCKS1 (nuclear casein kinase and cyclin dependent kinase substrate 1)
- KCNMA1 (potassium calcium-activated channel subfamily M alpha 1)
- GAPDH (glyceraldehyde-3-phosphate dehydrogenase)
- RHOBTB3 (Rho related BTB domain containing 3)
- DLG1 (discs large MAGUK scaffold protein 1)
- TMSB4X (thymosin beta 4 X-linked)
- HLA-B (major histocompatibility complex, class I, B)
- EIF1 (eukaryotic translation initiation factor 1)
- S100A10 (S100 calcium binding protein A10)
- DCBLD2 (discoidin, CUB and LCCL domain containing 2)
- P4HB (prolyl 4-hydroxylase subunit beta)
- RAI1 (retinoic acid induced 1)
- CD99 (CD99 molecule (Xg blood group))
- ARL6IP1 (ARL6 interacting reticulophagy regulator 1)
- MARCKS (myristoylated alanine rich protein kinase C substrate)
- PALM2AKAP2 (PALM2 and AKAP2 fusion)
- RABGEF1 (RAB guanine nucleotide exchange factor 1)
- TPT1 (tumor protein, translationally-controlled 1)
- ZFP36L1 (ZFP36 like 1 zinc finger CCCH-type)
- OGA (O-GlcNAcase)
- IRF2BP2 (interferon regulatory factor 2 binding protein 2)
- GARS1 (glycyl-tRNA synthetase 1)
- ABCA1 (ATP binding cassette subfamily A member 1)
- AHNAK (AHNAK nucleoprotein)
- RPL23 (ribosomal protein L23)
- PRRC2C (proline rich coiled-coil 2C)
- CLIP2 (CAP-Gly domain containing linker protein 2)
- HSPB1 (heat shock protein family B (small) member 1)
- COL3A1 (collagen type III alpha 1 chain)
- RRBP1 (ribosome binding protein 1)
- S100A4 (S100 calcium binding protein A4)
- RPL34 (ribosomal protein L34)
- RPL12 (ribosomal protein L12)
- HIP1 (huntingtin interacting protein 1)
- LOXL2 (lysyl oxidase like 2)
- GNAI2 (G protein subunit alpha i2)
- MNT (MAX network transcriptional repressor)
- UBC (ubiquitin C)
- DDIT4 (DNA damage inducible transcript 4)
- RPLP1 (ribosomal protein lateral stalk subunit P1)
- SH3BP5 (SH3 domain binding protein 5)
- GNAS (GNAS complex locus)
- TM4SF1 (transmembrane 4 L six family member 1)
- P4HA1 (prolyl 4-hydroxylase subunit alpha 1)
- MYADM (myeloid associated differentiation marker)
- CELF1 (CUGBP Elav-like family member 1)
- RND3 (Rho family GTPase 3)
- NFIX (nuclear factor I X)
- THBS2 (thrombospondin 2)
- KLF6 (KLF transcription factor 6)
- NAV2 (neuron navigator 2)
- GTF2IRD1 (GTF2I repeat domain containing 1)
- CANX (calnexin)
- MYL12B (myosin light chain 12B)
- RPL28 (ribosomal protein L28)
- HSP90AB1 (heat shock protein 90 alpha family class B member 1)
- RPS24 (ribosomal protein S24)
- BSG (basigin (Ok blood group))
- MDM2 (MDM2 proto-oncogene)
- TPM4 (tropomyosin 4)
- RPS3 (ribosomal protein S3)
- IL32 (interleukin 32)
- SIPA1L3 (signal induced proliferation associated 1 like 3)
- RPL26 (ribosomal protein L26)
- NEFL (neurofilament light chain)
- CBX3 (chromobox 3)
- PFN1 (profilin 1)
- PLAUR (plasminogen activator, urokinase receptor)
- SEPTIN2 (septin 2)
- KDM6B (lysine demethylase 6B)
- SLC25A37 (solute carrier family 25 member 37)
- SERPINE2 (serpin family E member 2)
- TOP2A (DNA topoisomerase II alpha)
- LY6E (lymphocyte antigen 6 family member E)
- TGFB1 (transforming growth factor beta 1)
- RPLP2 (ribosomal protein lateral stalk subunit P2)
- GOLGA4 (golgin A4)
- FOSL1 (FOS like 1, AP-1 transcription factor subunit)
- BACE2 (beta-secretase 2)
- MIDN (midnolin)
- WDFY1 (WD repeat and FYVE domain containing 1)
- CAVIN1 (caveolae associated protein 1)
- MT1X (metallothionein 1X)
- ELL2 (elongation factor for RNA polymerase II 2)
- FTL (ferritin light chain)
- MYO9B (myosin IXB)
- HSP90AA1 (heat shock protein 90 alpha family class A member 1)

Decreased expression (100):
- PODXL (podocalyxin like)
- COL5A1 (collagen type V alpha 1 chain)
- IGFBP3 (insulin like growth factor binding protein 3)
- POTEF (POTE ankyrin domain family member F)
- SPARC (secreted protein acidic and cysteine rich)
- CDH13 (cadherin 13)
- COL8A1 (collagen type VIII alpha 1 chain)
- LOX (lysyl oxidase)
- IFIT2 (interferon induced protein with tetratricopeptide repeats 2)
- TRIO (trio Rho guanine nucleotide exchange factor)
- FN1 (fibronectin 1)
- ZC3HAV1 (zinc finger CCCH-type containing, antiviral 1)
- PRSS23 (serine protease 23)
- KCNQ5 (potassium voltage-gated channel subfamily Q member 5)
- LDHA (lactate dehydrogenase A)
- EGFR (epidermal growth factor receptor)
- SEMA5A (semaphorin 5A)
- PLAT (plasminogen activator, tissue type)
- PKM (pyruvate kinase M1/2)
- CD44 (CD44 molecule (IN blood group))
- RIGI (RNA sensor RIG-I)
- DST (dystonin)
- PDE4D (phosphodiesterase 4D)
- FNDC3B (fibronectin type III domain containing 3B)
- SERPINE1 (serpin family E member 1)
- GLIS3 (GLIS family zinc finger 3)
- MAP1B (microtubule associated protein 1B)
- SAMD9 (sterile alpha motif domain containing 9)
- CACNA2D3 (calcium voltage-gated channel auxiliary subunit alpha2delta 3)
- ASPH (aspartate beta-hydroxylase)
- TPM1 (tropomyosin 1)
- RUNX1 (RUNX family transcription factor 1)
- MAP4K4 (mitogen-activated protein kinase kinase kinase kinase 4)
- ADAMTS6 (ADAM metallopeptidase with thrombospondin type 1 motif 6)
- PTPN14 (protein tyrosine phosphatase non-receptor type 14)
- IFIT3 (interferon induced protein with tetratricopeptide repeats 3)
- DIRAS3 (DIRAS family GTPase 3)
- MACF1 (microtubule actin crosslinking factor 1)
- VCL (vinculin)
- EFNA5 (ephrin A5)
- OASL (2'-5'-oligoadenylate synthetase like)
- PLXNA2 (plexin A2)
- PHLDA1 (pleckstrin homology like domain family A member 1)
- HIVEP3 (HIVEP zinc finger 3)
- TFPI (tissue factor pathway inhibitor)
- ITGB1 (integrin subunit beta 1)
- ENO1 (enolase 1)
- CDK6 (cyclin dependent kinase 6)
- PGK1 (phosphoglycerate kinase 1)
- NALF1 (NALCN channel auxiliary factor 1)
- RSAD2 (radical S-adenosyl methionine domain containing 2)
- NAV1 (neuron navigator 1)
- ZSWIM6 (zinc finger SWIM-type containing 6)
- FAT1 (FAT atypical cadherin 1)
- PLOD2 (procollagen-lysine,2-oxoglutarate 5-dioxygenase 2)
- IMMP2L (inner mitochondrial membrane peptidase subunit 2)
- RPS6KC1 (ribosomal protein S6 kinase C1)
- S100A11 (S100 calcium binding protein A11)
- TEAD1 (TEA domain transcription factor 1)
- MCL1 (MCL1 apoptosis regulator, BCL2 family member)
- MBNL1 (muscleblind like splicing regulator 1)
- SVIL (supervillin)
- LAMC1 (laminin subunit gamma 1)
- MED13L (mediator complex subunit 13L)
- PDE10A (phosphodiesterase 10A)
- MYOF (myoferlin)
- ASCC3 (activating signal cointegrator 1 complex subunit 3)
- SETX (senataxin)
- TENM3 (teneurin transmembrane protein 3)
- RAD51B (RAD51 paralog B)
- FBN1 (fibrillin 1)
- IFITM3 (interferon induced transmembrane protein 3)
- IFI44 (interferon induced protein 44)
- SORBS2 (sorbin and SH3 domain containing 2)
- SLC8A1 (solute carrier family 8 member A1)
- RBMS3 (RNA binding motif single stranded interacting protein 3)
- AEBP2 (AE binding protein 2)
- MX2 (MX dynamin like GTPase 2)
- JAZF1 (JAZF zinc finger 1)
- EIF4G2 (eukaryotic translation initiation factor 4 gamma 2)
- FNDC3A (fibronectin type III domain containing 3A)
- SP100 (SP100 nuclear body protein)
- TIMP2 (TIMP metallopeptidase inhibitor 2)
- IPO9 (importin 9)
- FEZ2 (fasciculation and elongation protein zeta 2)
- INTS6 (integrator complex subunit 6)
- PRELID2 (PRELI domain containing 2)
- GOLGB1 (golgin B1)
- ADAM19 (ADAM metallopeptidase domain 19)
- DDX60L (DExD/H-box 60 like)
- PSD3 (pleckstrin and Sec7 domain containing 3)
- MPRIP (myosin phosphatase Rho interacting protein)
- CALM1 (calmodulin 1)
- RNF144A (ring finger protein 144A)
- SDK1 (sidekick cell adhesion molecule 1)
- EXT1 (exostosin glycosyltransferase 1)
- DOCK5 (dedicator of cytokinesis 5)
- TNS3 (tensin 3)
- BRIP1 (BRCA1 interacting DNA helicase 1)
- ADAM9 (ADAM metallopeptidase domain 9)
